ZNF705D
Homo sapiens, CM4AI KOLF21J CRISPRi Gene Perturbation Atlas, Harmonizome

Up-regulated genes (243):
COX7B2, SMIM45, IL4I1, SLC5A2, MAGEB1, TFF2, CCDC187, KLK15, ANXA2, CYP26A1, SIRPB2, TGM6, GJB3, RGL4, TMPRSS12, ARMC2, NPAS4, CHRM4, AP1S3, ELL2, TBX10, PMIS2, ARRDC5, HKDC1, SMIM22,
CARD6, PRDM16, C2orf72, SH3RF1, SYT5, TSSK1B, KCNA6, SP140, MUC6, COX7A1, MYLK2, APLN, LAMB3, SLC5A7, CTNND1, AGA, PCDHA1, CFH, C6, LRRC14, HNF1A, HLA-B, CYP4B1, RFX3, GUCY2F,
DSG1, SNTN, DNAH2, GPBAR1, NT5DC4, LURAP1L, EHD2, WWC1, CYP2C19, TRIM50, TCP11, CTSF, IRGM, TYR, UTS2, FGF17, ABCB9, LRBA, TMCO2, SP100, WNT9B, HSF4, CLSPN, DLX4, KCNJ8,
EOMES, DIRAS2, IL34, CD244, CDKL4, CLDN16, ITIH4, KCNA5, CCL27, OR6C70, APOL5, NELL1, CREB1, UGT2A1, PDCL3, HLA-DMB, PRG4, PDILT, ZNF397, FBXO40, MUC13, GAGE10, WFDC10A, FAM133B, SNX17,
CLEC1A, TMEM71, PRR35, ECM1, NDST4, C5orf46, SPATA31A1, PYHIN1, RAB41, OR1R1, FAM86B2, WEE2, BCL6, MEPE, DYDC1, NXT1, GATA3, PTPN13, GTF2A1L, CSRP3, IHH, GGN, H2BC3, CPLX1, ERFL,
DSG3, FCMR, LYPD5, KLK11, NUP50, ARL5C, LY86, DCHS1, NOTUM, ARMC12, STYXL2, C18orf63, SPECC1L, SNAP47, TAS2R5, ZNF99, TMED4, IL11, ASB4, TBCK, COL19A1, PRKAR2A, BICD2, IL10RA, ITGB6,
XPC, GPR37L1, HNF1B, PCBP1, CNEP1R1, GARRE1, ZNF726, FRG2C, SYNE3, PAX6, TBX3, IL2RA, MYMK, MAPRE3, CLCNKB, FOXN2, IZUMO4, CREB3L3, PKHD1L1, RBMS2, TMEM121, CHRND, ATOH8, CTTN, DDX42,
PRPH, ZNF160, CTSE, CHI3L1, TGFBR2, TBX20, CYP2E1, PRDM10, IL1RAPL1, ERP27, OR52N4, TAL2, CRISP1, CAMK2B, PRND, ABHD17A, GNPTG, SLC6A3, MUC22, FOXD1, R3HDML, ASMT, SSTR5, GALNT15, DNAJC5G,
PAX5, SOX14, WNT16, ROPN1, CARNS1, DNAAF6, VAMP8, BTBD3, ASTL, MTHFR, ASB9, KLHL1, CAPSL, AHR, PLK2, HGSNAT, TAFA5, ERVW-1, PCDHGA10, PLAAT2, EMX2, PDCD1LG2, CIMIP6, DENND2A, GNGT2,
TMEM272, ALG10, OLFML1, DPP6, PON1, NIM1K, PIK3R6, OR2A42, HLF, TMEM184A, C11orf91, SCN3A, SCGB1A1, SRMS, SLC14A2, NT5C1A, FEZ1, C16orf78
